Activity-Induced Strength Reader L3Mbtl1 GSE104802 1
Mus musculus, Enrichr library RNAseq Automatic GEO Signatures Mouse

Study: GSE104802
Set type: genes differentially expressed between conditions of a GEO RNA-seq study

Up-regulated or higher (250):
Mast2, Opn3, Cdkn1a, Nedd9, Acan, Eps8, Pvr, Sorcs3, Map3k9, Dhx8, Ifrd1, Smap2, Spry2, Cgref1, Slc17a6, Gm16525, Dclk1, Rgs7, Chst11, Slc66a2, Nop53, Rgs12, Col9a1, Kitl, Jun,
Ngf, Odc1, Baz1a, Csnk1g3, Magoh, Tspan12, Sstr2, Rgs2, Ppme1, Leprotl1, Adgra1, Peli1, Itga2, Dtl, Gm3667, Efr3b, Gm3020, Lancl3, Pcdh7, Jarid2, Kif18a, Fndc9, Rab3gap2, Nps, Rheb,
Nefl, Snrpa1, Fosb, Npy1r, Elmo1, Tes, Pmvk, Ghsr, Senp2, Ankrd50, Gm3636, Penk, Dio2, Sik1, Tnfrsf12a, Slc6a8, Syt4, Syt9, Igkc, Nrsn1, Crhbp, Gm11843, Adcyap1, Pnoc, Ecd,
Iffo2, Sgsm3, Tll1, Grem2, Gm3488, Rars1, Sgip1, Adamts1, Rrp1b, Arih2, Scg2, Spry4, Micall1, Rab39a, Abhd2, Areg, Wscd1, Plpbp, Slbp, Sipa1l2, Slc25a25, Or52e15, Gadd45a, Tnn, Sema3e,
Ndst3, Zfp52, Cers6, Eprs1, Nptx2, Sv2c, Egr2, Dmxl1, Ets2, Adcy8, Cbs, Relt, Gmeb2, Alkbh1, Clic4, Rps6ka6, Klf5, Nabp1, Ptprn, Pcdh17, Tmem163, Dusp10, Acvr1c, Cited2, Zfp275,
Bmp10, Ociad2, Dnmt1, Csrnp1, Sesn2, Crem, Nmbr, Pex5, Efhd2, Slc20a1, Pthlh, Synj2, Gm2974, Eaf1, Inhba, Rabgef1, Arc, Slc6a17, Rasl11b, Stc2, Gm3411, Atf3, Spty2d1, Hmga1, Dipk2a,
Tiparp, Chga, Samd11, C1ql3, Or56a5, Ercc5, Hsph1, Nr4a1, Gm3696, Matcap2, Gm10409, Ell2, Gm34583, Tent5a, Myo3b, Nuf2, Fam110b, Ern1, Nt5dc3, Sp7, Chst10, Sdf2l1, Adar, Ano4, Sgk1,
Brinp1, Zfp948, Gm2541, Ppp1r3c, Fos, Ttc9, Ptgs2, Srxn1, Tpd52, Rassf1, Gla, Ier5, Dusp4, Wwp1, Dok5, Nppc, Sertm1, Nars1, Dsc1, Smad7, Gadd45g, Gramd1b, Per1, Klf14, Arxes1,
Pcsk1, Reps1, Pop4, Nfil3, Adra1a, Eif6, Angptl2, Dlg1, Stk40, Tmem120a, Hsf2bp, Fosl2, Tamalin, Atf6, Npas4, Rock2, Dgkk, Ypel5, Gm3558, Cbln4, Tinf2, Gm3468, Hs3st2, Gadd45b, Plk2,
Rorb, Ctdp1, Cntn3, Nefm, Ankrd28, Prkar2a, Pam, Sik3, Ptp4a1, Cep43, Ankrd33b, Ism1, Nr4a2, Arpp21, B3galt2, Pde1c, Zc3h12c, Bdnf, Aff3, Pcdh8, St7, Gmppb, Hspa5, Hrh1, Rgs4

Down-regulated or lower (250):
2810459M11Rik, Abca8b, Acvr2a, Adam22, Adam33, Adamts18, Adamts3, Adcy1, Adgrb2, Akap1, Akt3, Aldh1a3, Amigo1, Amy1, Ankrd24, Ano3, Apaf1, Hap1, Arhgef25, Arhgef28, Arhgef4, Atp2b3, AW551984, B3gat1, Baiap2,
Bcl11a, Bcl7a, C2cd4c, Ca10, Ca11, Cabp7, Hpca, Cacnb3, Calb1, Camk2g, Camta1, Carmil3, Casd1, Caskin1, Cbx6, Ccdc85a, Ccsap, Cdh8, Cdk14, Cdk19, Celf5, Cfap20dc, Chn1, Chn2, Chst1,
Chst2, Clasp2, Cmpk2, Cntn6, Cntnap3, Cobl, Coq8a, Cpne6, Csgalnact1, Ctnna2, Cxxc4, Cyld, Cyth1, D430019H16Rik, D630023F18Rik, Dbndd2, Dbpht2, Dcaf6, Deaf1, Dnajc6, Dpp10, Dpysl4, Dync1i1, Eml6, Emx1,
Epha4, Eps8l3, Etv1, Exd2, Extl1, Faah, Faim2, Fam13b, Flrt1, Fn3k, Foxo6, Garnl3, Gle1, Gm43302, Gpd1l, Gpr12, Gpr155, Gprin3, Grik2, Grm1, Grm5, Gtf2i, Hdac11, Hnmt, Hnrnpr,
Homer2, Hopx, Hrk, Ica1l, Ifngr2, Igsf8, Ipcef1, Itpr1, Jph3, Jph4, Kcna2, Kcnb1, Kcnb2, Kcnc4, Kcnh3, Kcnip2, Kcnq3, Kcnt1, Kif21b, Klf10, Klhl24, Krt222, Krt77, Lgi1, Lin7b,
Lrch2, Lrif1, Lyrm9, Lzts1, Map3k12, Mapk3, Mast3, Matk, Med12l, Mgat4c, Miga1, Mkrn3, Mllt6, Mturn, Mtus2, Mxd4, Mycl, Myo5b, Nalcn, Ndnf, Ndp, Ndrg3, Necab3, Neto1, Neurl1b,
Nhsl2, Nkain4, Nlgn3, Nr1d2, Nr2c2, Ntsr1, Nxph1, Oprl1, Otulinl, Pcmtd2, Pcsk2, Phf24, Phyhip, Pik3c3, Plekha6, Plpp3, Plppr1, Plppr3, Plxnc1, Pnma2, Pnpla6, Ppp1r9a, Ppp3ca, Pygo1, Rab26,
Ralgds, Rapgefl1, Rasal1, Rasgef1a, Raver2, Rbfox1, Rbm11, Rflnb, Rfx3, Rgs11, Rimbp2, Rogdi, Rps6ka5, Rspo2, Samd14, Scai, Scn2a, Scn2b, Scn3b, Sema5a, Sertad4b, Sez6, Sh3gl3, Shfl, Shroom2,
Sidt1, Slc24a2, Slc25a18, Slc35f1, Slc4a3, Slc60a2b, Slc6a7, Slc8a2, Slitrk1, Smarca2, Smim10l1, Smim17, Smim45, Snn, Sobp, Socs2, Sowaha, Sprn, Ssbp2, St6gal2, St6galnac5, St6galnac6, Stim2, Stum, Stxbp6,
Syt17, Tbc1d30, Tbc1d32, Tef, Tiam1, Tmem121b, Tmem150c, Tmem158, Tmem191, Tmtc4, Tppp, Tprg1l, Trim23, Tspan2, Ttc33, Unc5a, Upp2, Vwa5b2, Wdr6, Xkr4, Ypel1, Ypel2, Zbtb18, Zfp46, Zkscan16
